Organism: Homo sapiens
Source: Harmonizome dataset Tahoe Therapeutics Tahoe 100M Perturbation Atlas
Set type: drug perturbation
Association: gene-drug perturbation associations by differential expression of gene following drug perturbation
Measurement: gene expression by RNA-seq

Increased expression (100):
PDE10A, HNRNPA2B1, SMOC1, SLC7A2, CAMTA1, ZNF292, FAT1, HNRNPA1, PCCA, AOPEP, PDE4B, HNRNPH1, RPH3AL, TENT5A, PLCB1, CKAP5, DIP2C, DPYSL3, NCKAP1, SPTBN1, CADM1, RIT2, RPS12, PTPRN2, TRIO,
TCF7L2, DYRK1A, ARB2A, CTNNA1, CDH12, RERE, SASH1, FOXN3, XPO1, IRS2, MIS18BP1, ANKRD28, MATR3, NCAM1, CENPF, IGF1R, SET, VGF, NAMPT, SFPQ, SINHCAF, MTMR7, MKI67, GPCPD1, TMEM255B,
PARD3, GRAMD4, PTBP2, RTN4, WWOX, ERO1A, KDM3A, ANKRD11, MARCHF6, IFI6, ZEB1, CMSS1, PPP2R2A, CNBD1, ANKRD10, SSBP2, SREK1, ANLN, NAP1L1, PRRC2C, GSE1, RPS7, SLCO3A1, RPL26, TMEM178B,
FANCL, MDM2, AGAP1, UBAP2L, HNRNPD, NUP58, IQGAP3, ZNRF1, KANTR, MT2A, RFLNA, STK24, NCOR1, EEF1A1, CHD7, AFDN, SPAG5, PUM2, ECT2, SNRNP200, TUBGCP3, PRKD1, PDS5B, RPL23, CDK17

Decreased expression (100):
- HSP90B1 (heat shock protein 90 beta family member 1)
- MCL1 (MCL1 apoptosis regulator, BCL2 family member)
- IGFBP5 (insulin like growth factor binding protein 5)
- EGR1 (early growth response 1)
- STC1 (stanniocalcin 1)
- NRG1 (neuregulin 1)
- GPC6 (glypican 6)
- ACTG1 (actin gamma 1)
- MAP1B (microtubule associated protein 1B)
- PTMA (prothymosin alpha)
- CPE (carboxypeptidase E)
- ERRFI1 (ERBB receptor feedback inhibitor 1)
- HSP90AA1 (heat shock protein 90 alpha family class A member 1)
- TSHZ2 (teashirt zinc finger homeobox 2)
- INHBA (inhibin subunit beta A)
- SNTG1 (syntrophin gamma 1)
- ESRRG (estrogen related receptor gamma)
- STXBP5 (syntaxin binding protein 5)
- MCTP1 (multiple C2 and transmembrane domain containing 1)
- FOS (Fos proto-oncogene, AP-1 transcription factor subunit)
- SCG2 (secretogranin II)
- IGFBP2 (insulin like growth factor binding protein 2)
- KCNB2 (potassium voltage-gated channel subfamily B member 2)
- PTCHD4 (patched domain containing 4)
- NDRG1 (N-myc downstream regulated 1)
- KIF26B (kinesin family member 26B)
- GBE1 (1,4-alpha-glucan branching enzyme 1)
- P4HB (prolyl 4-hydroxylase subunit beta)
- CAMK1D (calcium/calmodulin dependent protein kinase ID)
- TOP1 (DNA topoisomerase I)
- GAPDH (glyceraldehyde-3-phosphate dehydrogenase)
- ENO1 (enolase 1)
- NAV2 (neuron navigator 2)
- ZBTB20 (zinc finger and BTB domain containing 20)
- ZSWIM6 (zinc finger SWIM-type containing 6)
- CANX (calnexin)
- HOMER1 (homer scaffold protein 1)
- PDIA3 (protein disulfide isomerase family A member 3)
- GPC5 (glypican 5)
- TMSB4X (thymosin beta 4 X-linked)
- CALCA (calcitonin related polypeptide alpha)
- TPM4 (tropomyosin 4)
- EPHA6 (EPH receptor A6)
- SETX (senataxin)
- PKM (pyruvate kinase M1/2)
- SGIP1 (SH3GL interacting endocytic adaptor 1)
- CHGA (chromogranin A)
- JUN (Jun proto-oncogene, AP-1 transcription factor subunit)
- CHGB (chromogranin B)
- NANOS1 (nanos C2HC-type zinc finger 1)
- BCL2 (BCL2 apoptosis regulator)
- CACNA1A (calcium voltage-gated channel subunit alpha1 A)
- ST18 (ST18 C2H2C-type zinc finger transcription factor)
- TENM1 (teneurin transmembrane protein 1)
- SLC7A11 (solute carrier family 7 member 11)
- PITPNC1 (phosphatidylinositol transfer protein cytoplasmic 1)
- PHLDA1 (pleckstrin homology like domain family A member 1)
- EGLN3 (egl-9 family hypoxia inducible factor 3)
- RABGEF1 (RAB guanine nucleotide exchange factor 1)
- HM13 (histocompatibility minor 13)
- NELL1 (neural EGFL like 1)
- HSPD1 (heat shock protein family D (Hsp60) member 1)
- NBEA (neurobeachin)
- HSPA5 (heat shock protein family A (Hsp70) member 5)
- POTEF (POTE ankyrin domain family member F)
- SIPA1L3 (signal induced proliferation associated 1 like 3)
- ASIC2 (acid sensing ion channel subunit 2)
- INTS6 (integrator complex subunit 6)
- GOLGB1 (golgin B1)
- RORA (RAR related orphan receptor A)
- ARFGEF3 (ARFGEF family member 3)
- PABPC1 (poly(A) binding protein cytoplasmic 1)
- SLC38A2 (solute carrier family 38 member 2)
- CACNA1D (calcium voltage-gated channel subunit alpha1 D)
- FNDC3A (fibronectin type III domain containing 3A)
- MAP7 (microtubule associated protein 7)
- SMYD3 (SET and MYND domain containing 3)
- LMAN1 (lectin, mannose binding 1)
- FN1 (fibronectin 1)
- EIF4G3 (eukaryotic translation initiation factor 4 gamma 3)
- COPA (coat protein complex I subunit alpha)
- GNAS (GNAS complex locus)
- IARS1 (isoleucyl-tRNA synthetase 1)
- ATF6 (activating transcription factor 6)
- UBB (ubiquitin B)
- KCNMB3 (potassium calcium-activated channel subfamily M regulatory beta subunit 3)
- SRP54 (signal recognition particle 54)
- DOCK5 (dedicator of cytokinesis 5)
- RAB1A (RAB1A, member RAS oncogene family)
- RIMS2 (regulating synaptic membrane exocytosis 2)
- ZNF638 (zinc finger protein 638)
- RHOBTB3 (Rho related BTB domain containing 3)
- ARIH1 (ariadne RBR E3 ubiquitin protein ligase 1)
- FAM13A (family with sequence similarity 13 member A)
- DENND4A (DENN domain containing 4A)
- ONECUT2 (one cut homeobox 2)
- TANC2 (tetratricopeptide repeat, ankyrin repeat and coiled-coil containing 2)
- STAT3 (signal transducer and activator of transcription 3)
- VMP1 (vacuole membrane protein 1)
- CDK13 (cyclin dependent kinase 13)

Gene set: Chlorhexidine (diacetate)_SHP-77
Chlorhexidine (diacetate) perturbation in SHP-77 cell line (Tahoe Therapeutics)
